Gene list: CPC014 HCC515 6H-BRD-K42419294-10.0
Species: Homo sapiens
Database: Enrichr library LINCS L1000 Chem Pert
Set type: genes differentially expressed after treatment with a drug or compound
Resource: https://clue.io/

Up-regulated or higher (41):
BID, ECHDC1, PPP1R7, CRB1, IL13RA1, GABBR2, PKLR, HEBP1, CAPZA2, PDGFA, SESN1, CENPN, DNAI2, CREM, LSM14A, CD4, FPGS, CNDP2, PRPF4, OPLAH, ESR1, NUMA1, AMDHD2, NISCH, GLO1,
MST1R, AAK1, STX1A, PODNL1, FRMPD1, ITCH, DDX10, OR7C1, ZNF365, C6orf62, NTRK2, KPNB1, ATP5F1E, FOXO3, LDLR, CCHCR1

Down-regulated or lower (38):
- AHCYL2 (adenosylhomocysteinase like 2)
- ALOX5AP (arachidonate 5-lipoxygenase activating protein)
- ARHGAP33 (Rho GTPase activating protein 33)
- BAIAP2 (BAR/IMD domain containing adaptor protein 2)
- BCAR3 (BCAR3 adaptor protein, NSP family member)
- BECN1 (beclin 1)
- BEX4 (brain expressed X-linked 4)
- CACNA1I (calcium voltage-gated channel subunit alpha1 I)
- CACYBP (calcyclin binding protein)
- CAPN6 (calpain 6)
- CAPRIN1 (cell cycle associated protein 1)
- CCL4 (C-C motif chemokine ligand 4)
- CD27 (CD27 molecule)
- CDH4 (cadherin 4)
- CTRB2 (chymotrypsinogen B2)
- DDX19A (DEAD-box helicase 19A)
- DHRS2 (dehydrogenase/reductase 2)
- DPT (dermatopontin)
- DSCR4 (Down syndrome critical region 4)
- GNA15 (G protein subunit alpha 15)
- GPD2 (glycerol-3-phosphate dehydrogenase 2)
- GRIN1 (glutamate ionotropic receptor NMDA type subunit 1)
- GSTZ1 (glutathione S-transferase zeta 1)
- HHEX (hematopoietically expressed homeobox)
- ITGB5 (integrin subunit beta 5)
- KAZN (kazrin, periplakin interacting protein)
- KIAA0509
- LILRB3 (leukocyte immunoglobulin like receptor B3)
- NPAS2 (neuronal PAS domain protein 2)
- PARP2 (poly(ADP-ribose) polymerase 2)
- PFKL (phosphofructokinase, liver type)
- PRB1 (proline rich protein BstNI subfamily 1)
- RELB (RELB proto-oncogene, NF-kB subunit)
- RTN3 (reticulon 3)
- SGCB (sarcoglycan beta)
- SMYD3 (SET and MYND domain containing 3)
- TFDP1 (transcription factor Dp-1)
- UBE2L6 (ubiquitin conjugating enzyme E2 L6)
